# BA-46-QO78_0.1uM

Organism: Homo sapiens
Source: Harmonizome dataset NIBR DRUG-seq U2OS MoA Box Gene Expression Profiles
Set type: drug perturbation
Association: gene-drug perturbation associations by differential expression of gene following drug perturbation
Measurement: gene expression by RNA-seq

Dose=0.1uM, 4-(2-Acetyl-5-ethyl-7,7,10,10-tetramethyl-8,9-dihydronaphtho[2,3-b][1,5]benzodiazepin-12-yl)-3-fluorobenzoic acid, Retinoid RXR Antagonists targeting RXRA (Novartis, 44427077)

Increased expression (9):
CSNK2B, APRT, RPL12, NBEAL1, BLVRB, TIMM8B, ROMO1, NT5C, RPS15

Link: https://pubchem.ncbi.nlm.nih.gov/compound/44427077
